CPC013 ASC 24H-BRD-U82589721-10.0
Homo sapiens, Enrichr library LINCS L1000 Chem Pert

Set type: genes differentially expressed after treatment with a drug or compound
Resource: https://clue.io/

Up-regulated or higher (87):
- ABCA1 (ATP binding cassette subfamily A member 1)
- ACP5 (acid phosphatase 5, tartrate resistant)
- ADCK2 (aarF domain containing kinase 2)
- ADRA1D (adrenoceptor alpha 1D)
- AGXT (alanine--glyoxylate aminotransferase)
- ALDH3A1 (aldehyde dehydrogenase 3 family member A1)
- ALDH3A2 (aldehyde dehydrogenase 3 family member A2)
- ALOX5AP (arachidonate 5-lipoxygenase activating protein)
- ANKRD12 (ankyrin repeat domain 12)
- AOC4P (amine oxidase copper containing 4, pseudogene)
- ARHGAP28 (Rho GTPase activating protein 28)
- ARHGAP33 (Rho GTPase activating protein 33)
- ARHGAP35 (Rho GTPase activating protein 35)
- ARID1A (AT-rich interaction domain 1A)
- ARID3B (AT-rich interaction domain 3B)
- ASMT (acetylserotonin O-methyltransferase)
- ATXN7L1 (ataxin 7 like 1)
- B3GALT1 (beta-1,3-galactosyltransferase 1)
- BNC2 (basonuclin zinc finger protein 2)
- BSPRY (B-box and SPRY domain containing)
- CACNA1I (calcium voltage-gated channel subunit alpha1 I)
- CAPN1 (calpain 1)
- CASP6 (caspase 6)
- CAT (catalase)
- CCNF (cyclin F)
- CCR3 (C-C motif chemokine receptor 3)
- CD81 (CD81 molecule)
- CDC25B (cell division cycle 25B)
- CDC45 (cell division cycle 45)
- CGGBP1 (CGG triplet repeat binding protein 1)
- CLEC16A (C-type lectin domain containing 16A)
- CLN3 (CLN3 lysosomal/endosomal transmembrane protein, battenin)
- CLOCK (clock circadian regulator)
- COQ8A (coenzyme Q8A)
- CTBP1 (C-terminal binding protein 1)
- CTRL (chymotrypsin like)
- DAP (death associated protein)
- DDB1 (damage specific DNA binding protein 1)
- DDB2 (damage specific DNA binding protein 2)
- DDX10 (DEAD-box helicase 10)
- DDX31 (DEAD-box helicase 31)
- DECR1 (2,4-dienoyl-CoA reductase 1)
- DHRS12 (dehydrogenase/reductase 12)
- DSTNP2 (DSTN pseudogene 2)
- DYNLT1 (dynein light chain Tctex-type 1)
- EHBP1 (EH domain binding protein 1)
- EN1 (engrailed homeobox 1)
- EP300 (EP300 lysine acetyltransferase)
- ERAP1 (endoplasmic reticulum aminopeptidase 1)
- ERG28 (ergosterol biosynthesis 28 homolog)
- EYA1 (EYA transcriptional coactivator and phosphatase 1)
- FBXO24 (F-box protein 24)
- FNBP1 (formin binding protein 1)
- FOXC2 (forkhead box C2)
- GJD2 (gap junction protein delta 2)
- GTF3A (general transcription factor IIIA)
- GYG2 (glycogenin 2)
- HCG4B (HLA complex group 4B)
- INHBE (inhibin subunit beta E)
- KAT6A (lysine acetyltransferase 6A)
- KCNA6 (potassium voltage-gated channel subfamily A member 6)
- KCND3 (potassium voltage-gated channel subfamily D member 3)
- LINC00472 (long independently transcribed non-coding RNA 472)
- LOC100170939
- LOXL1 (lysyl oxidase like 1)
- MACF1 (microtubule actin crosslinking factor 1)
- MBNL1 (muscleblind like splicing regulator 1)
- METTL4 (methyltransferase 4, N6-adenosine)
- MVP (major vault protein)
- MYO1F (myosin IF)
- NOC2L (NOC2 like nucleolar associated transcriptional repressor)
- NR1H2 (nuclear receptor subfamily 1 group H member 2)
- PDE4DIP (phosphodiesterase 4D interacting protein)
- PGRMC1 (progesterone receptor membrane component 1)
- PKP3 (plakophilin 3)
- PRR15L (proline rich 15 like)
- REG1CP (regenerating family member 1 gamma, pseudogene)
- RPAP1 (RNA polymerase II associated protein 1)
- SKIC2 (SKI2 subunit of superkiller complex)
- SMC1A (structural maintenance of chromosomes 1A)
- SPICE1 (spindle and centriole associated protein 1)
- SRCAP (Snf2 related CREBBP activator protein)
- STK10 (serine/threonine kinase 10)
- TBC1D1 (TBC1 domain family member 1)
- VHL (von Hippel-Lindau tumor suppressor)
- WASHC3 (WASH complex subunit 3)
- ZZEF1 (zinc finger ZZ-type and EF-hand domain containing 1)

Down-regulated or lower (96):
TMEM230, TENT4A, GFAP, ZNHIT2, ZNF787, WDR83OS, HBB, EFCAB14, CR2, TPI1, CDC40, ZSWIM1, DTX2, ABCB6, GPD2, ABCA4, DHRS2, LDLR, ATP11A, CHN1, PPP1R14B, ZNHIT6, ENSA, GUF1, CDC14B,
GRN, TARBP1, ZSCAN2, ELAVL4, PIK3C2B, RRP8, MIA2, POP4, DNAJC9, HLA-DRA, UFM1, RETREG2, ZNF79, ZNHIT3, HFE, NAXD, ARNT2, GRB14, CLCNKB, GJB5, BECN1, APOE, SPP1, GRM5, DSG2,
CAPN10, CDC20, OXSM, BIRC2, BID, ITFG2, CCL5, ATXN1, ZSCAN18, CDKL3, PSMC6, NOTCH1, ITM2B, EXT2, AHCY, C19orf53, ZNF783, GADD45B, GHR, CHMP2B, SMYD3, HNRNPL, ABCA5, CTNS, MSH6,
GUK1, BLCAP, APMAP, NKAPD1, CALM1, CLU, ABCA6, ZNF821, ABCD3, ARHGAP33, ICA1, CD27, CLTA, APC2, NUP133, ERAL1, CHD8, CERS2, ATF4, KRT31, HGF
